CPC005 A549 6H-paxilline-10.0
Homo sapiens, Enrichr library LINCS L1000 Chem Pert

Set type: genes differentially expressed after treatment with a drug or compound
Resource: https://clue.io/

Up-regulated or higher (19):
- FERMT2 (FERM domain containing kindlin 2)
- ADH5 (alcohol dehydrogenase 5 (class III), chi polypeptide)
- ADCY2 (adenylate cyclase 2)
- AK2 (adenylate kinase 2)
- CROCC (ciliary rootlet coiled-coil, rootletin)
- OCRL (OCRL inositol polyphosphate-5-phosphatase)
- OCM2 (oncomodulin 2)
- LILRB3 (leukocyte immunoglobulin like receptor B3)
- ATP5PF (ATP synthase peripheral stalk subunit F6)
- OLFML2B (olfactomedin like 2B)
- NRG1 (neuregulin 1)
- LOC100508797
- DTL (denticleless E3 ubiquitin protein ligase adapter)
- WASHC3 (WASH complex subunit 3)
- DLGAP4 (DLG associated protein 4)
- AOX1 (aldehyde oxidase 1)
- LIMCH1 (LIM and calponin homology domains 1)
- NMT1 (N-myristoyltransferase 1)
- ARHGAP25 (Rho GTPase activating protein 25)

Down-regulated or lower (42):
PPIB CD44 FDFT1 CLINT1 EVA1B BTC ACO2 DRD1 PPID CLN5 ITCH ATP5MJ GNS GCLC AHCYL2 C11orf71 FMO2 CEBPZ KIAA0509 ABHD6 ADGRB3 CHD8 IQCH EDEM1 ARHGEF18
SATB1 AKT2 PPWD1 FOS BLK AURKA PSME1 ZFAND5 PCLAF PTPN13 COPS8 INPP4A HNRNPL CAPN10 BTD COPS7B MELK
